CPC013 A375 6H-BRD-K83336168-10.0
Homo sapiens, Enrichr library LINCS L1000 Chem Pert

Set type: genes differentially expressed after treatment with a drug or compound
Resource: https://clue.io/

Up-regulated or higher (63):
- MDN1 (midasin AAA ATPase 1)
- ASB4 (ankyrin repeat and SOCS box containing 4)
- GJB3 (gap junction protein beta 3)
- BRD3OS (BRD3 opposite strand)
- BCAR3 (BCAR3 adaptor protein, NSP family member)
- ATP2B3 (ATPase plasma membrane Ca2+ transporting 3)
- MARS1 (methionyl-tRNA synthetase 1)
- NPTN (neuroplastin)
- NFIB (nuclear factor I B)
- CYP2A7P1 (cytochrome P450 family 2 subfamily A member 7 pseudogene 1)
- ERAP1 (endoplasmic reticulum aminopeptidase 1)
- KLHDC8A (kelch domain containing 8A)
- OGT (O-linked N-acetylglucosamine (GlcNAc) transferase)
- NRIP3 (nuclear receptor interacting protein 3)
- NPR2 (natriuretic peptide receptor 2)
- PGM5 (phosphoglucomutase 5)
- MAP3K7 (mitogen-activated protein kinase kinase kinase 7)
- NR0B1 (nuclear receptor subfamily 0 group B member 1)
- TXNRD1 (thioredoxin reductase 1)
- ODR4 (odr-4 GPCR localization factor homolog)
- BMP3 (bone morphogenetic protein 3)
- CD44 (CD44 molecule (IN blood group))
- NRF1 (nuclear respiratory factor 1)
- NPRL3 (NPR3 like, GATOR1 complex subunit)
- MPP3 (MAGUK p55 scaffold protein 3)
- HSPG2 (heparan sulfate proteoglycan 2)
- NR0B2 (nuclear receptor subfamily 0 group B member 2)
- TBC1D1 (TBC1 domain family member 1)
- AIM2 (absent in melanoma 2)
- WASHC3 (WASH complex subunit 3)
- B4GALT3 (beta-1,4-galactosyltransferase 3)
- LAMB1 (laminin subunit beta 1)
- LHX1 (LIM homeobox 1)
- SOS2 (SOS Ras/Rho guanine nucleotide exchange factor 2)
- IL15 (interleukin 15)
- CAPN9 (calpain 9)
- CCL8 (C-C motif chemokine ligand 8)
- PRPF18 (pre-mRNA processing factor 18)
- TCERG1 (transcription elongation regulator 1)
- CTSL (cathepsin L)
- PTPRF (protein tyrosine phosphatase receptor type F)
- PRKX (protein kinase cAMP-dependent X-linked catalytic subunit)
- KCND3 (potassium voltage-gated channel subfamily D member 3)
- RENBP (renin binding protein)
- TAF1A (TATA-box binding protein associated factor, RNA polymerase I subunit A)
- ZNF10 (zinc finger protein 10)
- AOX1 (aldehyde oxidase 1)
- MTCL1 (microtubule crosslinking factor 1)
- ARMH3 (armadillo like helical domain containing 3)
- TM4SF1 (transmembrane 4 L six family member 1)
- ATP8B4 (ATPase phospholipid transporting 8B4 (putative))
- NPY (neuropeptide Y)
- RRP1B (ribosomal RNA processing 1B)
- LSM14A (LSM14A mRNA processing body assembly factor)
- CCND2 (cyclin D2)
- CD80 (CD80 molecule)
- GPR65 (G protein-coupled receptor 65)
- SEC23A (SEC23 homolog A, COPII component)
- COL2A1 (collagen type II alpha 1 chain)
- GNA11 (G protein subunit alpha 11)
- CEP104 (centrosomal protein 104)
- BMP7 (bone morphogenetic protein 7)
- GTF2E2 (general transcription factor IIE subunit 2)

Down-regulated or lower (64):
CD6, BCL11A, FANCI, LGI1, ZNF83, BCR, ATG12, MTERF3, ATP6V1C1, CYLD, KCNH6, NUP153, INF2, ZNF821, APEH, JADE2, GAPDH, CYP2A6, CREBBP, FAM234B, GULP1, MYO10, CACNB1, IQGAP1, CYTL1,
ADK, ZNF586, IGFBP2, CREBZF, CTTN, FMO2, EXO5, STAMBP, CPT1A, MFNG, ATF7IP, ADH5, ATXN7L1, CASP1, CASP10, BCAT1, BHLHE40, NALF2, CYP2R1, COCH, SFN, ARPC2, CRCT1, CD7, CYSLTR2,
CDT1, AMACR, CCDC40, CENPE, CLINT1, GHRHR, CYP2A7, CBX1, CAPG, CREB1, GLUL, EHD3, PGRMC1, TMCO1
